Gene set: CRCGN017_MCF10A.WT.HP_24H:N03
Species: Homo sapiens
Database: Harmonizome dataset Carcinogenome Chemical Perturbation Carcinogenicity Signatures
Description: azacitidine 10.98 um perturbation at 24 h in MCF10A.WT.HP (Carcinogenome)
Set type: small molecule perturbation
Association: gene-small molecule perturbation associations by differential expression of gene following small molecule perturbation
Measurement: gene expression by L1000 assay

Increased expression (1000):
DYRK3, PTGS2, HMOX1, MTHFD2, TXNRD1, FHL2, CHIC2, RELB, ARHGEF2, AARS1, TXLNA, DDX10, UBQLN2, GFPT1, STX1A, GRB10, CEBPG, NIT1, PCK2, FYN, WIF1, PMAIP1, CDPF1, H2BC21, RALA,
GCC1, LOC128125814, DNAJB2, KCTD5, CXCL2, SLC7A11, DDB2, ATF6, HIVEP1, SQSTM1, CANT1, SLC3A2, CARS1, SYNGR3, SLC1A4, SNX11, TRIB1, TTC4, PRSS23, ABHD4, DDX42, CEBPA, PPCDC, OXSR1, CIRBP,
ALAS1, RNASE7, NR3C1, SUCO, HYOU1, C6orf89, ZNF212, LIN37, IST1, PRAF2, CSRNP2, PPP1R15A, TBPL1, CGRRF1, SARS1, LARP6, SPECC1L, GMEB2, SIRT1, PLEKHO2, ZCCHC8, TP53BP2, KDM5A, TUFT1, HERPUD1,
TSC1, VSIG2, DUSP8, ATF4, TERF2IP, GTPBP2, PYCR1, AFF4, NOSIP, TICAM1, EP300, MBD1, ARMCX3, ITCH, SLC30A1, HINFP, NIBAN1, TES, RIOK3, RUSC2, CRLF2, GARS1, IGHMBP2, ANKRD11, RRAGC,
RNMT, ZNF222, SMG9, SLC35B1, MAFG, YARS1, NUPR1, SMURF2, NRBF2, RBBP5, SLC35F2, DDX43, CSGALNACT2, AKIRIN1, UBAP1, ATF3, KIF1A, BANP, COMP, IFRD1, SLC4A1AP, HBEGF, ODR4, KLHL21, ZBTB48,
RASAL2, RAB3GAP1, UFM1, ZFAND3, ATXN2, CSF2, DNAJB9, RHOF, MAP1LC3B, PANK2, CNRIP1, FICD, TFE3, PHLDA3, CHAC1, AP1G1, IGF2R, ATP2B1, AP5Z1, USP6NL, BSDC1, ETS1, TEX14, HMGCL, PHF21A,
NOTCH1, PHF20L1, PLA2G15, RABGEF1, CDC34, TMEM39A, TRAK2, CCDC92, KIF3B, FAM13B, NDEL1, WIPF2, STK10, RBM6, PRKRIP1, RAP1GAP, WFS1, TARS1, FDXR, DUSP14, CADM1, MED13, LRCH3, KATNA1, TTC17,
MLPH, RND1, CHMP4B, NBPF3, PRRC2C, TRIB3, TNFRSF12A, RB1CC1, PPM1D, STX5, KDM4D, CDC73, ZBTB43, FUT1, TRAF6, SH3BP5, EHD1, PGPEP1, P2RX4, R3HDM4, TJP1, RNF34, TMEM184B, DYNC1LI2, ANKRD12,
TRIM23, TGIF1, TRIP4, NPC1, ACOT9, MICALL1, PSEN1, ZNF202, KRABD4, MARS1, THAP3, FAT1, AEN, ZFPM1, BIRC2, H2AC6, MAP1B, PLEKHM2, RPS6KC1, SIAH1, H1-0, RNF19B, BRD1, ZNF281, OPRK1,
TSSC4, ST3GAL1, UPP1, UBXN7, YTHDC1, SPATA2L, RLF, POLD4, RYBP, NUP58, ZW10, AGPAT4, IL1RAPL1, SCRN1, MMAB, RMC1, PTPRT, VPS11, KRT34, INPP5J, NMNAT2, GPATCH1, METTL22, ATG101, PLAUR,
ETV6, PRKAB2, CAMTA1, SPSB3, TTBK2, CEMIP2, LCAT, SNIP1, VCPKMT, SLC9A1, AMPH, HSPBAP1, MNAT1, KIF5C, QSOX1, H2AC19, AIRIM, EFCAB6, ZNF410, RSRC2, ARCN1, PPP2R5E, ZNF426, SRP19, GPATCH3,
SDC4, HSPA5, GNL2, SPSB1, RNF25, NFE2L1, UPK3A, STC2, WBP4, IP6K1, APPBP2, RAPGEF2, RAP1B, DAPK3, DDX27, TAF2, PTS, ELF4, ZNF268, WDR47, CCDC93, R3HCC1L, GCC2, GDI1, CXCL3,
CCNA1, FAM193A, RASSF1, DUSP11, GADD45A, ULBP1, SIK3, CD83, FASTKD5, BRD2, PRDM4, RAB11FIP5, ADAM17, KCNJ4, ZMAT3, XPOT, GMEB1, MKLN1, AGO3, TBX3, RNF220, KDM6B, KRT33A, WHRN, MTO1,
MOSPD1, IRF7, CELF1, CDK17, TOR1B, KLF13, SPATA2, HECTD3, CREB5, JUN, KCNK1, MYL9, SMIM10L1, DRAP1, GON4L, BCL10, RAB6B, GHR, CCNT2, SHMT2, MARF1, NTF3, AXIN1, TFIP11, ZC3H11B,
CHST10, IER5, HRK, PHKG2, DOCK3, COLGALT2, ZNF235, RASL10A, MAD2L1BP, IRF9, PPP3R1, FEM1C, SMG1, ZNF45, FXYD7, TMEM268, BAX, APBA3, KMT5B, RBBP6, H2BC5, SLC9A8, TCP11L1, CLIP2, ARMCX6,
NFKBIE, INHBE, FBXO28, ZNF140, MORC3, LZTS3, NPIPB5, MAPKBP1, INPP5B, ZNF79, NOCT, TEC, PHF20, N4BP1, CDH18, CYP26A1, GSDMB, PSAT1, KDM5B, DUSP10, GSK3B, HEATR6, ZNF654, BLTP3B, WDR44,
LHFPL2, NXF2B, TMEM184C, SS18L1, SLC27A6, YY1AP1, HTN1, SMG8, NFKB2, MYH3, ZNF136, RAB8B, SV2B, HCFC2, NFKBIB, ALOXE3, KIN, SDC3, BRAF, MAFF, MED13L, WHR1, GGA1, IP6K2, ZNF197,
TENM3, EDEM1, SAGE1, CALCOCO1, RBM15, CDKN2AIP, YRDC, PRKCQ, STAM2, TRAPPC10, KDM4A, TBX21, P4HA2, UPF3B, SEC22B, DENND5B, TNFRSF9, GABARAPL1, NKAPD1, MYNN, PIPOX, DSTYK, DMRT1, USP9Y, YJU2B,
PJA2, INTS6, GRIN2C, AKAP3, MYO10, MED8, HOXB13, ARAP2, FBXO42, LAX1, STRN3, ZXDA, ASNS, PIM2, DERL2, KBTBD2, RNF41, MTCH1, NCOA6, PCNX1, TRIM45, RIOK2, SCYL3, PUM1, EIF2AK3,
FOXO3, TLE3, SELE, FOSL1, LOC102724560, CAMTA2, JHY, RAPSN, EIF5A2, TFCP2, TBC1D13, ARHGAP25, KCMF1, GSG1, JMJD1C, LRIG2, CYP20A1, ZFY, SART3, SYNGAP1, ZNF506, RNF2, SNW1, SNCA, ARL8B,
ACVR1, YIPF4, LONRF3, KHDC4, EPHA4, ABL2, SERPINB8, FKRP, LUC7L, ZNF24, YIPF1, CST2, SYNGR4, BRD4, MSX2, SLC6A9, KAT6A, SCAF8, PPP2R5B, SH2D2A, TMPRSS3, SNRNP35, ARHGAP29, KPNA6, PFDN2,
OLFML2A, KCNC3, B4GALT3, ARFGEF2, GPKOW, TMEM156, ZNF804A, CST4, ICE1, XIAP, TRIM33, LYPLA1-TCEA1, CASC3, ZSCAN26, OSBP, SCN3B, ADAM8, ZNF143, FGF13, TPRA1, ZBTB10, DNAI4, JRKL, RASGRP3, PIGV,
LMX1B, TNFRSF10D, PLEKHO1, ISG20, IGF2BP2, KLC1, RBM4B, SMR3B, PDGFA, NCDN, GTF2B, ZBTB39, NCOA3, PIEZO2, PPP1R16B, ACBD3, IDUA, CRK, VPS37C, DEGS1, PARP6, TOE1, TRIM37, HBA1, PRLH,
ADO, FRS2, RSF1, PPP1R10, IL23A, TTC21B, CNOT4, CYTH1, SPTAN1, CHD8, CYTH2, RPS6KA2, TSR2, KIR3DL2, NAP1L2, TMEM131, PRSS21, SYCP1, FOXJ2, LDHAL6B, H2AP, CASP2, DENND4B, C8B, ACTR8,
SLC1A5, TERF2, MICAL2, IL2RA, GPATCH2L, GREM1, POLR3C, ZBTB17, MYF5, ZCCHC10, ZIM3, ZNF227, OPTN, PLGLB2, APOF, PEA15, MEX3C, HSPA13, FOLH1, INKA2, ZNF668, TCEAL2, GRK3, TTLL7, ZMYM5,
SCAND1, AMOTL2, PCDH17, WARS1, DYNC1I2, BTG4, CHRFAM7A, EIF5, ZNHIT2, CSNK1E, STK17B, TSPAN5, TCP11, PLK3, ANO1, GNLY, GARRE1, FZD10, PTPRR, ZKSCAN5, ATG13, SLCO1B3, CEP104, NEK1, ESF1,
IL12B, SACM1L, PLPP6, LEMD3, MDM2, PEX16, CLDND1, BCL2L10, TDP2, LMBR1L, COL9A1, PHGDH, CYP1A2, ATG4B, CNTN2, CLTCL1, RNF103, ZNF638, ZNF345, ASB7, AURKC, EZH2, UBE2W, AP2A2, SEPTIN4,
KIF17, KLHL2, ADAMTSL3, ELMO2, BCAS2, DLGAP4, HAO1, EVA1B, TECPR2, NECTIN2, CASK, TMEM242, SMC6, RFPL3, CEMIP, FSCN3, AOC2, PLEKHF1, PXDC1, OPLAH, OTC, SIN3B, SLC38A7, ALKBH1, CDH12,
LOC128031832, HIVEP2, NLRP2, CRNKL1, KLRC4-KLRK1, ZNF764, NR1I3, PIAS4, KLHL29, DNM3, SGPP2, BTG1, ACTL7B, TRIM36, TOX4, AGRP, SERTAD2, PTN, SLC22A3, BCAS4, MMP24OS, TRAF1, TOPORS, PLEKHA5, SAFB2,
CETN1, ITSN2, CCPG1, PRKACG, EXOC3, BRF2, RBM22, USP8, UCN, TBL2, CSRNP3, ARFGAP2, DEDD, LIPF, FRMPD1, DKK3, MED17, RDH16, EIF2B4, ENOX1, SCGB1D2, ZNF337, ZNF26, ADAM2, PMS2,
MAGT1, ATG2B, NARS1, UBE4A, RIPK1, TRMT1L, PHLPP1, TOR1AIP2, SLC7A2, INPPL1, UBQLN3, ABCG1, USP27X, ATOSB, OGFOD2, ATF5, USP47, FBXL12, CCS, KLF7, RNFT1, IFI6, MYO5A, NFRKB, SLC38A1,
RNF24, STXBP3, YPEL1, RUBCN, NDRG4, NSUN3, TSPY2, KLHL26, DDRGK1, WDR33, NGRN, SUPT3H, PSPC1, H2BC3, CYLD, DENND5A, ERBIN, PSORS1C1, RUNX1, ULBP2, CNGB3, CCSER2, RALGAPB, RAD17, EIF4ENIF1,
PRDM16, NOD2, H2BC11, SLC44A1, TLK2, TBC1D15, WRNIP1, UGDH, DCP1A, TMCC2, DGCR8, RBM39, ZFR2, RAB29, PDCD1LG2, CMKLR2, CYP24A1, SLCO3A1, PIK3C2G, PRDM2, TJAP1, ARFGAP1, CHD6, CTLA4, VAMP4,
PLA2G6, QRICH1, VCPIP1, SLC12A6, IRF1, UPF2, DCUN1D2, GRM3, UBE2O, RPA4, TNP1, ENTPD5, PYROXD1, CLK3, VGLL4, CYP2C8, TRAM2, ACRV1, PAOX, KRT38, KCND3, AP5S1, PLSCR2, IRGQ, ST6GALNAC5,
APH1B, HECTD4, CLIP1, RGPD8, SOCS6, ZNF473, CHST1, OSGIN1, NOTCH2NLB, CNKSR3, ZC2HC1A, PCDHB1, H2BC17, CHTOP, RAB3GAP2, NCBP3, WDR41, CRY1, CAPRIN2, ARHGAP26, RAB30, STYXL1, ETNPPL, ZNF451, SCGB2A1,
ZNF365, TULP2, CUL5, RAP1GAP2, UTY, TMEM40, CRELD1, RGPD1, ABCF3, RAPGEF6, BAMBI, SGPL1, ARSA, RING1, SEL1L3, ANGPTL3, KLRF1, EZH1, CRISP2, TNFRSF4, CD160, KCNJ9, CYP21A2, DPYSL4, ACTR5,
PWWP3A, SBSPON, NDE1, UBR4, GK2, SLITRK5, PGK2, EIF4A2, CREB1, CEP164, INSL6, SLC17A1, HLX, PTCD1, SBNO1, CAVIN3, CCDC30, SLC14A2, FAM114A1, PTH2R, CUL3, SPATS2L, TUBG2, KCNJ12, CD55,
MALT1, TPST2, KRT33B, PIP5K1C, CEP350, HTR5A, ZNF142, TMEM47, CUEDC1, ARID4B, DNAH3, PPP4R1, MTMR3, CFP, TSC22D2, ILKAP, TIMP2, TRIM58, NR2C2, PTGDR, C4BPA, PRND, RIMS3, PCDHGA9, RNF39,
OSER1, CREM, FLCN, HSD3B2, ADAMTS6, RAB32, SCN1B, H2AC7, NAA60, GPR176, PIK3C3, CAVIN1, ATXN3, AKAP17A, ASB6, PAGE1, FBXW7, HMBOX1, TIMM44, UBXN6, SCN8A, ZRSR2, RBM48, KLHL24, POLI,
ZZZ3, ATP6V1B2, GZMB, CAMSAP2, RFX3, RNF10, PROZ, PYHIN1, RNF111, DAPP1, ERO1B, MSTO1, PZP, TNFSF15, FOXJ3, ATG7, FASLG, ARMCX2, ITIH4, RIPOR2, COIL, PHAF1, SIRAL2, SLC22A1, IGFBP3

Decreased expression (916):
TMEM109, FABP5, UBE2C, CDC20, C1QBP, KIF20A, SGK1, PLK1, PARP1, CDK1, SDHB, ADI1, MYC, PSMG1, KIF14, PSRC1, UQCR10, CRTAP, CCNB2, PGM1, TOP2A, STMN1, IARS2, MCM3, CDK4,
OXA1L, MAD2L1, TIMM9, NT5DC2, BZW2, KIF11, PYGL, DSG2, HADH, PCBD1, HMMR, POLE2, CCNA2, HSPB1, PLS1, PCNA, AKT1, BIRC5, UBR7, B4GAT1, GINS2, OXCT1, MSMO1, HSPA8, TKT,
NIPSNAP1, ETFB, TSPAN6, DCK, ASPM, NUSAP1, INSIG1, BACE2, GPD1L, HMGCS1, TRAP1, PBK, AURKB, CD320, LBR, PIMREG, CDC45, CPNE3, TRIP13, LDHB, PCCB, DLGAP5, PSME1, SKIC8, MYBL2,
FDFT1, S100A4, TSPAN3, CRYZ, ADH5, DHFR, PRCP, ASF1B, ALDOC, PGRMC1, SH3D19, GCSH, CCNB1, FANCI, SNRPA, RPA3, VRK1, GTF2A2, MDH1, SLC25A10, SPC25, PGAM4, ENOPH1, MPC2, HDAC2,
MRPL12, NHP2, MCM6, MKI67, RRM2, LDHD, FGFBP1, EBNA1BP2, RBMX, RUVBL1, NCAPH, OIP5, TLCD3A, MLLT11, LSM3, ASAH1, NDC1, ISOC1, CENPA, RACGAP1, UQCRC2, NEK2, GDE1, PCLAF, MTHFD1,
MAT2A, AURKA, PDK4, CCNG1, KIF18B, TCTN3, KIF15, NME4, RFC3, SLC25A5, THEM6, SCD, SLC37A4, MCM10, STAP2, TSEN2, ACLY, NCAPG2, TUBGCP4, HJURP, SHMT1, CS, CDT1, CEP55, NEIL3,
PAICS, TTK, SIGMAR1, SOAT2, CETN3, NSDHL, PAFAH1B3, CREG1, RPN1, EVL, NUP85, CLN6, KIF4A, CETN2, ZWINT, TMX1, HACD3, MRPL19, CKAP2, ATP5MC1, HNRNPA2B1, MRPL16, C1GALT1C1, CBR3, NDUFB6,
PRC1, LSM2, CDC25C, QARS1, NNT, LMNB1, TPX2, LAGE3, POLR3K, CCND3, CHEK2, DTL, SCGB1D1, DSCC1, TMEM14A, NR2F6, BID, ADISSP, TK1, DHCR7, CDCA3, MRPL34, GALNT12, RGS2, HNRNPF,
BHLHE40, TCTN1, FOXM1, CDKN3, VDAC1, PPA2, HSPE1, OAT, MRS2, NIT2, ITGB3BP, RBBP7, FKBP5, SNRNP25, RSU1, ECT2, APEX1, TUBA1B, FBL, COX16, MRPL3, SLC25A46, POLA2, ACYP1, ABCC4,
NCAPD2, PTTG1, CENPN, ARHGDIB, DCTPP1, IMPA2, CTSC, DDX46, CAPRIN1, DEPDC1, MRPL17, LAMB1, SMARCD2, ATP5PO, GINS1, ATP5PF, BDH1, STOML2, KIF23, HMGB2, IDI1, CKS2, CENPE, SRMS, SSBP1,
ELOVL6, NUP205, GEMIN6, RRM1, FEN1, HMG20B, IFITM2, POLK, CDCA4, METTL9, MGST2, MT2A, NCAPD3, TMPO, TMEM243, EXO1, ATP5MC3, HYAL2, TACC3, UXT, KIF22, CBX3, PFKM, APIP, NDUFA8,
SRSF2, MCM5, NPC2, ANO10, NSMCE4A, SLC29A2, ALDH18A1, SNRPN, ECD, GEMIN4, WDR12, UNG, PPA1, DHRS11, SKP1, BORA, TDP1, FBXO5, SPAG5, MCM7, PDCD2, KDM1A, DYNC2LI1, GYS1, ATP5F1C,
SMC4, LGALS3BP, TUBG1, NOLC1, IPO7, EIF3K, APEH, PARPBP, ASB13, SEPTIN8, NASP, EIPR1, CENPU, SLC3A1, CCNC, DAG1, DUT, MVD, TMEM106C, GALNT14, SDHAF3, ANAPC1, OSGEPL1, LOC112694756, SCARB1,
SEMA4D, ERCC6L, MRPL39, MED28, RAD51AP1, MPZL1, SLC25A1, POLD1, TRIM28, MAZ, TOMM6, LDHA, MTERF3, POLR1A, TMT1A, FAM216A, COX6B1, SUCLA2, HACL2, SNRPE, S100A8, RFX5, RAC2, SPG21, IL1R2,
CKS1B, PRMT1, NAT10, DNPH1, HMGN4, NCAPG, PDSS1, NDUFA3, NDUFA7, GNPDA1, IFT81, NDUFS3, POLR2K, SUV39H1, MPHOSPH9, RIDA, MEN1, TIMELESS, TUFM, AAAS, NAA10, ATAD2, ESD, FXYD2, POP5,
COQ2, TGFBR2, E2F8, TARBP1, MCM4, IMPDH2, RPIA, DCTN3, MCTS1, TSFM, NOP16, TSKU, TCOF1, SAP30, SPTBN2, MRPL11, SQOR, HNRNPAB, PA2G4, CENPI, EMC8, PLEKHA4, MT1X, TRMT5, PPIH,
DLAT, CD58, SLC25A12, SYNE2, MRPS16, PTK2, PSME2, ATP5F1A, FXN, LYPLA1, MRPL42, SLC25A40, ATP5F1D, SMARCE1, NDC80, BLVRA, ANAPC15, ISOC2, PFAS, MSH2, CTSV, SLIRP, DEAF1, QPRT, RUVBL2,
ALDH1A1, VEGFB, CCT5, STX10, AIMP1, LRPPRC, EFEMP1, CDK2, ATRIP, RFC5, NDUFB3, BCKDK, GSR, ABCE1, TMEM97, CHRNA5, TFDP1, PAGR1, CD46, CRYL1, APOO, GTSE1, TMED10, CHEK1, REEP5,
PSMB8, SYCP2, DBF4, PPIC, FAT2, HELLS, AGPAT1, HAUS4, DDR1, CTDNEP1, NPM3, CDC25B, PCBP1, SLC25A11, ACOD1, DZIP1, CCT7, ANP32E, TROAP, TUBA1C, ECHDC1, CLPP, TECR, HSPD1, CAV2,
PGK1, LRIG1, NOL8, NUP133, UBAC1, IFITM1, DCPS, FKBP3, UCHL5, SPPL2A, CENPM, CLCC1, SLC27A5, GRSF1, COQ9, ZNF83, RNASEH2A, SQLE, MYCBP, PROS1, CBR1, MRPS7, RWDD1, MAPK13, PAQR4,
GLRX5, DERA, SLC9B2, CENPS-CORT, MS4A6A, TP53RK, ANXA2, SNRPD3, ANAPC5, CGREF1, SNRPD2, PPP2R1A, DARS2, DNM1L, RANBP1, GPX3, CISD1, CARMIL1, EIF3E, PYCARD, ELAVL1, BOLA2B, DPY19L4, UBXN8, FAH,
TUBA1A, BLMH, CHAF1B, GEMIN2, AIFM1, HMGA2, AMDHD2, KDELR1, ESRRA, MAPKAPK3, GPHN, COASY, SLC27A3, BRCA1, LAP3, SMC1A, LOC124905557, RPL26L1, SHPK, ICMT, PRDX4, PDHB, ECSIT, MTIF2, HEATR3,
FERMT1, HIRIP3, SCML1, POLR2L, TUBB, DOCK2, SEC11A, CDC42EP4, CNOT8, DNA2, YBX1, FLOT2, HMGB1, SHCBP1, CAVIN2, IFITM3, FASTKD3, TFCP2L1, G6PC3, PHB1, HSD17B8, UGP2, FAM3A, PMPCA, DMAC2L,
JADE2, DNMT1, NUP43, BTN3A2, IFRD2, QRSL1, LAPTM4B, SLC46A3, CLUH, NDUFB5, NPM1, MELK, EML4, PCMT1, TATDN2, LRPAP1, PTDSS1, ATP5F1B, IGFBP7, CDC123, TNS2, HMGN1, TIMM23, ITGB6, ZMYM3,
ANP32B, CSNK2B, TIPARP, PIGP, RCAN2, MBTPS1, TMEM38B, LGR4, BMPR1A, TSEN34, BCS1L, PFN1, HMGCR, PTPN13, RXYLT1, TMEM165, ENPP2, HS2ST1, ADAM15, GPS1, IFI30, DEXI, ATG3, IDH3G, MGAT4A,
PSMG2, UBE2M, APRT, PSMB3, DNASE1L1, ZNF32, SNRPG, CYREN, SYPL1, YKT6, NAGA, NCKAP1, ZWILCH, PROCR, THAP4, HLTF, RPS27, LDLR, XRCC5, POLE3, PTCD3, IGFLR1, COMMD10, GSTK1, IDH3A,
SMAGP, COQ3, PPP2R5D, HARS1, HSD17B10, PGAP2, KCTD12, ANXA4, SMARCC1, MAK16, VBP1, TMEM33, PSIP1, GTF3A, PCOLCE2, BCAP31, TFAP4, MGP, PIP4K2B, PEX3, GLB1L2, TOMM70, MCUB, POLA1, DNAAF2,
MRPL23, CFI, CUEDC2, LSM5, MPZL2, ELP5, UNC93B1, CENPF, P2RY2, MRPL4, SNX10, NSA2, DHX29, TBC1D16, KIF18A, SLC22A5, HAUS7, THAP11, SPTSSA, GLB1, PRKDC, FKTN, ATP5IF1, CDC7, TMEM187,
SH3GLB2, ENTREP3, SSRP1, ERG28, CCT4, MIS18A, CAPN1, TMEM126B, SS18L2, SUCLG2, DNAJC9, RAB11A, TMEM100, POLR2H, RTL10, NME2, PUS7L, PCYOX1L, METTL8, NUP93, TMEM14B, NAE1, MRPS34, TMEM135, PODXL2,
ELAC2, PIGF, MOCS2, COMMD9, ADAMTS3, ADGRA3, MRPS33, BRCC3, ATAD5, TBC1D4, THG1L, MYO19, MPPE1, H2AZ1, APPL1, SUMO4, SCCPDH, NDUFV1, MRPL58, HSDL2, IDE, CHAF1A, ZFYVE21, TOMM20, MMS19,
WDR77, SNRPF, XPO6, ECI2, PHOSPHO2-KLHL23, ARHGAP19, WDR83OS, COX5A, SNRPA1, HEATR1, SPDL1, SELENOT, IPO4, PSMA2, KIAA0586, FBXO17, CKLF-CMTM1, AK4, TMEM43, ADAM10, SMIM8, SLC27A2, NMI, ANKRD10, ZDHHC6,
BORCS8, CDC25A, RARRES1, ST20-MTHFS, TMCO1, PRMT5, CBX1, FZD6, KANK1, PSME3, MVK, NYNRIN, IDH2, BTBD2, ANKFY1, LSM4, IVL, TJP2, MAP3K6, MRPS30, ARHGAP11A, GINS3, RRP1B, STAT6, HLA-DRB3,
DUS1L, RNF130, DCTD, SATB1, ST13, ZNF428, PLA2G2A, ASB9, FCER1A, RMND1, ABCB7, TM4SF1, PRMT3, HNRNPDL, ACACA, MNS1, CBFB, ATP6V1A, COL4A1, PPM1G, ZNF76, CCDC86, SEMA3F, ARHGEF6, TMEM177,
HSPA14, HDHD5, HADHA, ATP13A1, PEBP1, HNRNPD, CKMT1A, COX11, MCCC1, TIMM8A, GMNN, SEPHS1, CD1D, PTPN3, POLM, PPP1R14B, RPE, H2AC25, MRPS27, SF3B3, SUOX, PER1, SCAP, AHCY, LSM7,
PSMA3, SLC25A4, LAD1, NCBP2, ALDH3A1, PLBD1, NME1, DNAAF5, IPO5, EGLN1, ACO2, NUP37, RNPEP, FARSA, GSTO1, MIA, GLUL, HSD17B12, TOP2B, INTS3, SLC5A6, GET3, UNC119, ACP6, VDAC3,
TM2D3, CA12, EPN2, SPAG7, SERPINB3, KIF20B, HNRNPR, FASN, PCDHB11, FRAT2, RPP30, EIF3M, ACY1, DDX39A, VAMP3, TZMP1, VAV3, SELL, SPCS1, YEATS4, GTPBP6, MLLT3, ALDH1A3, MYH10, TAC4,
SHROOM2, PLSCR3, RMI1, PHB2, PSMB6, PFN2, CYP51A1, CLNS1A, VKORC1, ESRP2, EIF3H, DHPS, GRK6, ADRB2, RPP40, GTF2I
